Carboplatin-14 mg/kg in Saline-Rat-Kidney-5d
Rattus norvegicus, Enrichr library DrugMatrix

Set type: genes differentially expressed in rat or human cells and tissues after a compound
Resource: https://ntp.niehs.nih.gov/drugmatrix/

Up-regulated or higher (296):
Abcc4, Abhd17c, Acaa1b, Acadm, Acads, Acox1, Acy1, Adi1, Ahcy, Ak3, Akr1b15, Akr7a3, Alad, Amacr, Ankrd13c, Anpep, Apoo, Arhgap27, Arl1, Aspg, Atp5mc2, Atp5mc3, Atp5po, Avpr2, Bckdk,
Bmal1, Btbd2, Btg2, Calm2, Calm3, Camk2n1, Casr, Cbs, Ccn2, Ccng1, Cd63, Cd74, Cdkn1a, Cela1, Ces1c, Ces1e, Cfl1, Chd4, Cib1, Clcn1, Cldn3, Clpx, Clta, Cltc, Col4a5,
Comt, Copa, Cops4, Cotl1, Cox5a, Cox7b, Cpeb4, Crtap, Cryab, Crym, Cs, Csrp1, Ctbp1, Cubn, Cxxc5, Cyp2e1, Dcxr, Defb1, Dek, Dennd5a, Depp1, Dgkg, Dhrs11, Dhtkd1, Dio1,
Dlc1, Dnpep, Dstn, Dusp7, Echs1, Eci3, Eef2, Egf, Ehd1, Enpep, Ephx1, Esd, Etnk1, Fads1, Fat1, Fh, Fkbp1a, Fmo1, Folr1, Fzd5, G6pc1, Gabarap, Gadd45a, Gamt, Gatm,
Gclc, Gclm, Gk, Glmp, Glod5, Glyatl2, Gpr21, Gpx2, Gpx3, Gsr, Gstm1, Gsta3, Gstp1, Gstt3, H1f0, Hadh, Hand1, Hao2, Herpud1, Hmga2, Hnrnpm, Hp1bp3, Hpcal1, Hsd11b2, Hspa4, Hspe1,
Ibsp, Igfbp3, Igsf11, Inpp5b, Inpp5f, Ip6k1, Ipmk, Irf2bpl, Ivns1abp, Kank1, Kiaa1191, Klk1b3, Ldhal1, LOC690109, Lrp2, Lrpprc, Macroh2a1, Maf, Map3k12, Mapt, Marchf6, Mif, Mpst, Mtmr10, Mxd4,
Myh9, Ndfip1, Ndrg1, Ndufv2, Nedd4, Nedd8, Nf1, Nfe2l2, Nherf1, Nid2, Nlgn2, Nlrp6, Nnt, Nr1h4, Nrep, Nsmaf, Nt5e, Nup214, Odc1, Oxa1l, P4hb, Pah, Pcyt1a, Pdia3, Pdk2,
Pdpk1, Pebp1, Per1, Pgam1, Phlda3, Picalm, Plat, Plau, Plcg1, Pllp, Plpbp, Pnpla2, Pnrc1, Popdc2, Ppfibp1, Ppp1cb, Ppp2r1b, Prdx1, Prss8, Psat1, Psmd11, Psph, Ptcd3, Pts, Pum2,
Pxmp4, Rab11a, Rab11fip3, Rack1, Raly, Ranbp1, Rap1gap, Rbp1, Ren, Rfk, RGD1564906, Rheb, Rin2, Rnf19a, Rpl10, Rpl10a, Rpl39, Rpl6, Rps19, Rps6, Rpsa, Rufy3, Sdhb, Selenbp1, Sephs2,
Shmt2, Slc22a1, Slc22a12, Slc25a25, Slc25a3, Slc25a4, Slc27a2, Slc37a4, Slc39a8, Slc3a1, Slc48a1, Slc7a12, Slc7a9, Snrpel1, Snw1, Snx3, Sod1, Sod2, Spag9, Spp2, Sptbn1, Srrm2, Srsf11, Srsf5, Stard7,
Stmn1, Stx18, Sult2a2, Swi5, Tbc1d14, Tbce, Tfam, Tgm2, Tgoln2, Tln1, Tmem14c, Tmem205, Tmem252, Tmem51, Tmlhe, Tns1, Tob2, Tpcn1, Tpp1, Trak1, Trim28, Trim35, Tsc22d1, Tsku, Tst,
Tubb5, Txn1, Uap1l1, Ubr4, Ubr5, Uhrf2, Uso1, Vapb, Vdac2, Vdr, Vmp1, Vps25, Wbp1l, Wbp2, Wls, Xylb, Zeb1, Zfp354a, Zfp36, Znrf1

Down-regulated or lower (304):
Mtmr4 Rab5a Retsat Pgap6 Mdh2 Atp6v0e2 Rnf128 Slc19a1 Vps51 Rpl29 Msantd4 Pttg1ip Fth1 Mrpl17 Babam2 Lypla1 Taldo1 Pole4 Slc25a45 Psenen Prph Pmvk Tceal9 Rps3a Vim
Rmnd5a Galm Pfdn1 Nptxr Khk Cuta Bnip3l Mesd Hmgn3 Pbld1 Osgin1 Vps29 Ndufb5 Larp4b Atp5pb G0s2 Nit1 Scp2 Selenop Atp1b1 Serf2 Wdfy1 Emc2 Bckdhb As3mt
Gpm6a Acaa2 Msmo1 Apoe Cp Cdip1 Lamp2 Manf Rps17 Chst10 C18h18orf32 Rpl32 Cpq Acta2 Cox19 Kgd4 C13h1orf116 Vdac3 Tmem254 Lyz2 Mrps35 Mrps24 Ugdh Puf60 Atp6v1h
Akr1b1 Ncbp1 Cr1l Bsg Lrpap1 Btf3 Nr0b2 Crb3 Mrps23 Slc6a18 Mtarc2 Anp32a Slc22a2 Arl8b S100a1 Commd8 Ggh Pdlim5 Rrp7a Ephx2 Cd302 Cisd3 Nap1l4 Dus1l Dnajc15
Sult1c2a Cisd2 Psme1 Bacc1 Pgrmc1 Hmgn1 Alb Fst Sat2 S100a16 Id3 Copz1 Tmem50a Micos10 Tcp1 Tln2 Gucy1b2 Ppp2ca Cycs Lgals3bp Mrpl9 Tpm4 Scnm1 Rbm8a Acsl3
Sar1b Sdf4 Cmbl Stat3 S100a4 Tacr1 Slco1a1 Pck1 Cndp1 Aldh3a2 Acadl Anp32e Atp6v1a Bmp4 Rraga Gpha2 Unc5a Cryz Tsen34 Rab6a Lhpp Cnn3 C5h1orf210 Tff3 Sert1
Gadd45gip1 Dynll1 Lage3 Rtl8a Eps8 Pgrmc2 Sertad1 Slc4a4 Slc3a2 Ttyh3 Hspa8 Nat8f3 Alas2 Gbe1 Gspt1 Acadvl Wdr83os Cavin3 Adora3 Crat Ppp2cb Acsl4 Apcs Etfb Cyp4a8
Atp2b1 Jade1 Bkgd Ankrd37 Msrb1 Acsm2 Kmt2b Sdcbp Gal Pyroxd2 Pdzk1ip1 Fxyd2 Rpl12 Mfn2 Nme2 Fuca1 Calml4 RT1-Da Rhoa Sgta C1qbp Epcam Mpp1 Manbal Ccl6
Ivd Fgf9 Mrps18b Ndufb10 Araf Ciapin1 Alcam Mgp Ndufa10l1 Id1 UGT1A6 Cyp2c11 Degs1 Macrod1 Ca2 Cox14 Psmd13 Gipc2 Fbp1 Mrfap1 Nr1h3 Hadhb Kctd6 Icam2 Haao
Sparc Cnot8 Ndufs7 Cisd1 Rarres2 Fmo3 Magt1 Cxcl12 F5 Atp6v0b Plac8 Uqcrh Ldhd Rps8 Pcca LOC302085 Coa5 Chchd3 Eef1b2 Atp5f1a Ap3m1 Dpp7 Ndufb8 Isyna1 Mrpl16
Pccb Kcna2 Gsta2 Iah1 Fhl1 Trappc2l Tm9sf2 Pfdn5 Zfp36l1 Pecr Clpp Rdh16 Clp1 Serp1 Pabir1 Thnsl2 Ciao2a Idh3g Ntmt1 Pgk1 Ddc Tspan3 Snrnp27 Mrps5 Mtch2
Acat1 Cops9 Ndufb11 Smagp Katnbl1 Spp1 LOC103690178 Mrps7 Suclg1 Ldhb Dpp4 Ola1 Krt7 Eif3h Tle5 Cyb5a Ccdc80 Cul3 Psma4 Itgav Tmem126a Ppif Rhot1 Ndufaf8 Gc
Aldh6a1 Rnf181 Upb1 Hspa5
